Organism: Homo sapiens
Source: Enrichr library LINCS L1000 CRISPR KO Consensus Sigs
Set type: genes differentially expressed after knockdown, knockout, mutation or overexpression of the named gene
Resource: https://maayanlab.cloud/sigcom-lincs/#/Download

Up-regulated or higher (242):
CA12, CEACAM5, PDZK1IP1, TRIM16, SERPINE2, ZMAT3, PEG10, AGR2, SERPINA3, PLK2, EFNA5, GNAO1, ZNF83, MBNL2, EPHA2, CXCL3, PLAAT3, ADCY1, RHOB, IGSF1, ADM, SKAP2, LXN, CD37, CXCL8,
KRT14, CCL20, CNPY3, GATA6, USP3, TTN, PYGL, HSPA1A, BAMBI, SLC22A17, PPP1R1A, NNAT, AKAP8, HDAC9, JARID2, ALDH3A2, AKAP9, G0S2, TRIM29, TESC, TFPI2, ANGPTL4, ZNF91, MFSD1, GEM,
S100P, KRT23, S100A11, ASNS, PHLDA2, ANKRD10, ARHGAP32, HSPA6, RND3, S100A7, CXCL2, KRT19, SFN, PHLDA1, MBOAT7, TENT5A, ECM1, CXADR, IFRD1, KLC1, PPP1R15A, S100A8, SERPINB5, IKBKE, DCT,
JUP, HDDC2, TUFT1, TMEM45A, NRCAM, DDIT3, AKIRIN1, TNFAIP3, SLC9A1, DUSP10, DNAJB2, TPD52L1, JUNB, RHOBTB3, ATP2B1, UFM1, APOC1, ATP8B1, NAMPT, GLRX, RLF, TOX, PRG2, PITX1, SSBP2,
STC1, PIEZO2, PROM1, MSRB2, PLBD1, RAB5IF, SOX10, CD55, CST4, ATP6V0E1, GPRC5A, NSA2, CXCL5, SVIL, STAM, KRT10, RRAGC, SCGB2A1, CHD7, AAMDC, ANXA1, MMP1, CFB, EGR1, DHDDS,
AKR1C2, ABCC10, JMJD6, HOMER2, CHI3L2, ZMYM2, INAVA, SLPI, SLC12A2, CEMIP, TDG, NDRG1, NEU1, PLOD2, RNF167, SLC2A3, ATP5F1E, SYNGR3, CAPN3, KRT16, TFF1, LYN, HSPB8, CXCL1, ACTC1,
CTSH, SPATS2L, COL9A2, ARMCX6, SCGB2A2, COCH, SCG2, PRKAR2B, BEX4, UQCRH, SPATA20, NID2, BABAM2, SERPINB2, CSTA, GSK3B, CEBPZ, ENC1, DSP, DEPTOR, MICAL1, CDH19, CST1, HES1, ARMCX3,
ARL6IP5, THBS2, TGFA, RAB3IL1, S100A9, RTN2, HS2ST1, MYH14, GADD45A, CCNL1, GZMM, SEMA3B, THBS1, IER5, CST2, MYO5A, ABCC3, ZC3H12A, ATF3, SLC12A8, RGS4, FUT8, PHACTR1, TNFRSF11B, HACD1,
CDKN1A, LIF, BAZ2B, KYNU, FRS2, DLC1, YRDC, POSTN, FN1, LSM5, CRYAB, VNN1, P3H2, LCN2, ZNF160, GPSM3, MAP7, MYO6, TCN1, MEIS2, HSPB1, IPO13, SERPINB1, REG1A, ITM2A,
ERBB3, TSPOAP1, NVL, JMJD1C, TIPARP, COG7, MVP, COL9A3, KCNK1, ABHD4, GALC, CHIC2, CHAC1, CITED1, PERP, CAP1, RPS27L

Down-regulated or lower (245):
OLFM1 ACSL6 HMGB3 CCR1 FOXM1 ERG OGN KAZN IGF1 TIMELESS RIN2 HPGD BRCA1 HOXC6 HELLS GRB7 EPHX2 CALHM2 TMPO POLE2 UNG ASAP1 RNF187 PQBP1 TNS1
FABP4 GRAMD1C RFC3 NR1H3 ASPM MYBL1 SORD SLC22A4 HADH APLP2 HSD11B1 CPB2 HERC5 NFATC3 PLXNB1 CENPX SLC2A4RG C7 VCAM1 MYO1D PRPF19 CRIP2 CIAO3 ADO COPS7A
OMD CSF2RB CD93 ADIRF MXRA7 DMTN SCGB1A1 CLU CDCA4 XPO7 CD40 UQCRC1 CERK PRKDC ACP5 SORL1 MPZL2 CCNF TERF2 ACKR1 SLC39A14 ZDHHC6 SPARCL1 RAD51AP1 VWF
FABP1 ID4 PCLO CHN1 SIRT3 ADH1B BGN GANAB FGFR2 CSGALNACT1 SAP30 F13A1 FASN SOX17 MSX1 FIS1 ACSL5 TAL1 PRIM1 DHCR24 TMSB15A PTH2R RGCC STAP2 ATG5
RAPGEF5 CCR2 CD320 NUDT21 CASP1 TM6SF1 CXCL10 CAV1 PSAT1 FBXO5 SRSF1 DCTN4 HBB ACAD8 MEX3D CLIC2 GPD1L TIE1 ANPEP MRTFB HYOU1 PDE4B LAP3 GIPC2 NDNF
DNAJA3 SMAD1 SEC14L1 COL4A2 SLC16A1 ASF1B CCNA2 SLC26A3 NEIL3 NEK2 GC AQP1 ID1 RSAD2 CPOX GIMAP4 AIDA FXYD6 CADPS2 PBK TNFAIP2 FKBP5 MXI1 NTRK2 IFI44L
KIF18B PEX11B WT1 MCM5 GIMAP6 LYVE1 CYP2C9 C1QB FGFR3 IGFBP2 ATP6V1B2 SLC15A2 MT1E COL1A2 MARCO ABCC4 EXOC5 CALCRL LAMP3 MCM3 NLGN4X CTSO NCAPD3 CCL8 EMCN
IFI44 KIF11 CAMKK2 IDE MFHAS1 DHRS11 AKAP7 SPARC LMO4 AADAC SLC16A5 ADH1C HS3ST1 RNASE1 HLF PDE2A NPL GOLM1 EPB42 IL27RA GLUD2 CA2 SRC NT5E IMPDH2
SLC37A4 FMO5 OAS2 CASP2 CLIC5 DUT TSPAN7 CDH5 HSD17B6 PPOX PSMC3 DCXR KIF18A SELENOP GTF2I LRIG1 PIP5K1B ADA2 ST6GAL1 ESPL1 TCIM ENPP2 MECOM MMP13 SHLD2
EIF2AK1 LPIN2 PCSK6 MTUS1 OIP5 PCK1 MAFB MTTP TCF21 ALDH6A1 NDP TMEM204 BIRC5 DTL PRDX2 TTK INPP4A GLUL DAXX SLC6A8

Gene set: BMPR1A
